Organism: Homo sapiens
Source: Harmonizome dataset CMAP Signatures of Differentially Expressed Genes for Small Molecules
Set type: small molecule perturbation
Association: gene-small molecule associations by differential expression of gene following small molecule perturbation
Measurement: gene expression by microarray

Increased expression (97):
TUBA4B ATP6V1C1 GOLGA8A ZNF280B PMS2P3 ABCG4 RBFOX1 CXCL5 TRIM29 NAB1 CXCR4 PALMD BATF KCNJ5 JHY INO80D MIOS SLC66A1 ABCC6 GLUL ZNF639 CD34 PATZ1 SBNO1 WSB1
FRMD4A CSPG4 ACVR1B GPR21 CRYBG2 MEF2D HROB H2AC16 NPC1 PNPLA3 KCNAB1 EDIL3 DNAJB12 MRTFA DYM HIPK3 AADAC MAGEA5P ADAM22 SPTBN4 SLC5A3 CLUHP3 SCAMP1 ZMYM5 ARVCF
NRP2 FOXN2 SLC12A4 CTC1 AGFG2 RIMS3 RNGTT ACOT11 DOCK6 HSF2BP DDX3Y NFKBIL1 PREX2 SUGP1 CNTN1 ZNF500 GPR17 DNAJB5 H2BC14 COL21A1 IFITM1 SCARB1 IGFBP1 ITGA4 SYNJ1
RPL35A SH2D3A CHRNA1 SLC16A7 DTNA ATG10 NF1 CDC42 LAMA2 PIK3CB APOBEC2 RAB36 PPARD SNCA ETS1 SLC35C1 CCNT2 OXCT2 ATXN7L1 CCDC7 CASP2 SOS2

Decreased expression (97):
BOLA1, CLDN1, SLC25A23, MFGE8, SIRT6, NSUN6, LPAR3, RAPSN, FRS3, C8A, TMEM212, PLBD1, OLFML2A, ZNF862, RNF126P1, ERN2, ZCWPW1, TESPA1, MYO15A, OR2F1, ARRB2, MTCP1, FRMPD1, TPRA1, CCDC198,
H2AC13, SLC9A3, ODF2, GRM4, ALG12, CLTCL1, MGP, KRT20, RAB11B, SLC9A2, ARHGEF16, TLN1, ZNF222, ANKRD2, SERGEF, H2BC15, MYH15, FLT4, DSPP, ACE, MRAS, KLF13, EBF2, C22orf46P, USP5,
BFSP1, PCDH12, PRSS53, NRGN, CNN1, ITGB7, IFT140, SOX21, ICOS, CASS4, GABBR1, KDM5C, TMPRSS4, TAGLN3, LOC157562, BMP15, SCG2, IBA57, ZNF358, RNF39, HOXA6, KLHL36, TTLL1, PRB3, CD68,
KHDRBS2, ARHGEF26, SMA4, CRYGC, H3C7, FLJ21369, WNT10B, KANSL3, LY6D, IL1RAPL2, PADI1, KCNJ12, ZNF324, DDN, TRPM4, ETV4, HOXA4, TRMT9B, CASP5, MBL1P, NT5M, VPS35L

Gene set: pepstatin-4206
